Organism: Homo sapiens
Source: Harmonizome dataset LINCS L1000 CMAP Chemical Perturbation Consensus Signatures
Set type: small molecule perturbation
Association: gene-small molecule associations by differential expression of gene following small molecule perturbation
Measurement: gene expression by L1000 assay

Increased expression (44):
NR2F1, XIAP, AFP, NPTXR, LINC02249, PLCL1, AMBP, AHSG, CHST8, PSMD2, USP19, STX1A, ALB, DUSP9, LILRA3, APOA2, FXYD6, SLC2A6, YAP1, CMTR1, RNF167, DRAP1, AP3B2, MYL7, SPEN,
BMERB1, VASH1, RRP12, KIF1A, RAB17, TBX4, CELA3A, POU2F2, PIGC, CDKN1C, HPN, LHX6, DCUN1D4, CES1P1, CHGA, PNLIPRP1, ITIH2, FXYD1, NACAD

Decreased expression (63):
TLR4, CLTC, AKAP5, GPR88, PRORP, SUZ12, DRD1, CYP3A5, IL10, LRRC36, HS2ST1, CA12, IFNA5, ABCA6, PHF10, CD163, VSIG4, ACSL6, MC5R, CASK, ASCL2, FERMT1, MC2R, HTR4, RPL17,
RGS13, MAP3K7CL, USH1C, AMBN, IMPG1, AXIN1, CDH17, MARCHF3, PPP3CA, TLR2, H3-3B, PLCD1, SLC5A12, PSORS1C2, ABCD4, MYO1A, CAPN5, GUCY2C, APOBEC1, GS1-600G8.3, NAT2, RAVER2, FOXN3-AS2, KRT20, CCDC86,
RPS29, DDX50, PREX2, TASOR, GJA1, ALDH5A1, PTPRE, PDYN, ARPP21, EDAR, ATP10B, GPRIN2, LDHAL6B

Gene list: BRD-K97370549
